MCF7 JQ1 10UM 24H
Homo sapiens, Enrichr library Sciplex Drug Perturbation Signatures 2025

Set type: genes differentially expressed after treatment with a drug or compound
Resource: https://jaspar.elixir.no/

Up-regulated or higher (498):
AAK1, ABCA5, ABCC5, ABHD12, ABHD18, ABHD3, ABTB3, ACAP2, ACER2, ACSL3, ACTG1, ACVR1, ACYP2, ADAMTS17, ADARB1, ADCY5, ADIPOR2, AFF4, AHCYL2, AK1, AKAP13, ALCAM, ANKUB1, APLP2, APMAP,
APP, APPBP2, ARHGAP32, ARID4B, ARIH1, ARL13B, ARL15, ARMH4, ATF7IP2, ATG5, ATOSA, ATP11B, ATP13A3, ATP1B3, ATP2A3, ATP2B1, ATP6V0A1, ATP6V0D1, ATXN1, B2M, BAG3, BAMBI, BCKDHB, BCL2L1, BIRC6,
BOLA1, BRD2, BSG, CA2, CADM1, CADM2, CADPS2, CALM1, CALR, CAPZA2, CBR4, CCNYL1, CD81, CDC42BPA, CDC42BPB, CELF1, CELSR1, CEMIP2, CEP104, CEP350, CEP85L, CHFR, CHPF, CHSY1, CLSTN2,
CMTM4, CNNM4, CNOT4, COX7A2, CPEB4, CPLANE1, CPNE3, CREB1, CREBRF, CRK, CST3, CTNNA1, CTSA, CUL3, CYBA, CYP20A1, DAD1, DCAF6, DCDC2, DCXR, DENND4C, DGAT1, DHX9, DIPK2A, DLGAP4,
DMXL2, DNAH14, DNAJB6, DNAJC1, DNAJC3, DNM1L, DPY19L1, DPYD, DSG2, DYNLL2, ECE1, EEFSEC, EFNB2, EFR3B, EIF4A3, ELF3, ELL2, ELOVL7, ELP2, ENTPD5, EPB41L2, EPB41L5, EPHX1, EPPK1, ERC2,
ERN1, ESYT2, ETFA, ETNK1, EVI5, EXOC6B, EXT1, FAM13B, FAM168B, FAM193A, FAM219A, FAM222B, FAM91A1, FARP2, FBH1, FBXL20, FBXO42, FBXW7, FGD6, FGFR1, FLNA, FMNL2, FNBP1, FOXA1, FOXO1,
FRMD5, FRYL, FZR1, GALNT11, GAPDH, GARRE1, GATA3, GATAD2A, GCLC, GDE1, GIGYF2, GIT2, GLCCI1, GLG1, GLS2, GMDS, GOLM2, GPC1, GPR157, GPRC5A, GRAMD1A, GRB2, GREB1L, GRINA, GSK3B,
GTF2F2, H2AC6, H2BC15, H2BC21, H2BC4, H2BC5, H2BC6, H2BC8, H3-3B, H3C12, H3C4, H4C8, HECTD4, HERC1, HEXIM1, HLA-E, HNRNPC, HSP90AA1, HSP90B1, HSPA5, ILRUN, INTS6, INTS8, ITCH, ITGA3,
ITGB1, ITPR1, ITPR2, JAK1, KDM5B, KIAA0319L, KIAA1191, KIF1B, KIF27, KLHL24, KLHL28, KLHL7, KMT2C, KPNA1, KRT18, KRT19, KRT8, L2HGDH, LARP1B, LARP4, LIMA1, LLGL2, LMBR1, LRCH3, LRP11,
LRPAP1, LRRC28, LSR, LUC7L3, MACO1, MACROD2, MAN1A2, MAN2A1, MAP2K4, MAP3K13, MAP3K3, MAP4, MAPK1, MAPK8, MARCKSL1, MARK3, MAST2, MAST4, MCU, MED13, METTL8, MGA, MICU2, MIDN, MLEC,
MMAB, MRNIP, MRPS25, MTCH2, MTFMT, MTHFR, MTM1, MYCBP2, MYH9, MYO1B, MYO6, MYO9A, NBEA, NBPF11, NCOA3, NEBL, NEDD9, NFAT5, NFATC3, NFE2L1, NFKBIZ, NPLOC4, NPNT, NPTXR, NQO1,
NR4A2, NR6A1, NT5DC1, NUFIP2, NXN, OGA, OLA1, ORMDL2, OSBPL1A, OSGIN2, OTUD7A, P4HA1, P4HB, PABPC1, PAG1, PAPOLG, PAPSS2, PAWR, PBX1, PCBP3, PCLO, PCNX1, PCYOX1, PHC3, PHF20,
PHTF2, PI4KA, PIAS1, PICALM, PIP5K1A, PITPNA, PKM, PLD3, PLEKHF2, POLR2A, POLR2L, PPM1E, PPM1L, PPP1R13B, PPP1R21, PPP3CA, PPP3CB, PPP6R3, PREX1, PRKCA, PRNP, PSD3, PSME4, PSPC1, PTGES2,
PTPN11, PTPN12, PTPN13, PTPN6, PTPRG, PUS7, PYGB, RAB10, RAB11FIP3, RAB7A, RABGAP1, RALGAPA1, RALGAPA2, RANBP10, RANBP2, RANBP9, RAP1GDS1, RAPGEF2, RB1CC1, RBM10, RBM6, RCAN2, RCOR1, RERE, RHBDD2,
RNASEH2C, RNF216, RNF38, RPL12, RPL28, RPL39, RPLP1, RPS16, RPS3, RPS6, RPS6KA5, RPS6KB1, RPS7, RRBP1, RSRP1, RTN3, RYBP, RYK, SARAF, SCAMP2, SCAP, SCARB1, SCARB2, SDC4, SDCCAG8,
SEL1L, SEMA5A, SENP5, SFPQ, SFTPA2, SGMS1, SIK2, SIPA1L3, SKI, SLC12A2, SLC1A5, SLC2A13, SLC30A9, SLC35F5, SLC38A10, SLC38A2, SLC39A11, SLC6A8, SLC9A1, SMAD3, SMG1, SMYD3, SNTB2, SORT1, SOS2,
SOX4, SPAG9, SPIRE1, SPPL2A, SPTAN1, SPTLC2, SQSTM1, SRPK1, SSH2, ST3GAL1, STAT1, STAU1, STK24, SUCO, SUSD6, SYNGAP1, SYTL2, TAOK1, TAOK3, TBC1D16, TBC1D8, TECPR2, TEX14, TEX2, TGIF1,
THADA, THEM4, TIMP3, TLN2, TM7SF2, TMBIM6, TMEM131L, TMEM59, TMEM65, TMSB10, TMTC2, TNPO1, TNRC6C, TOR1AIP2, TRA2A, TRAFD1, TRAM2, TRAPPC9, TRIM24, TRIM33, TRIM37, TRIO, TSC22D2, TTBK2, TTC6,
TXNDC16, TXNRD1, TYW1, TYW1B, UBAP2, UBE2D2, UBE3C, UBE3D, UBE4A, UBL4A, UBP1, UBR2, UBR3, UBR4, UGDH, UNC13B, USP15, USP34, USP47, USP9X, VCP, VMP1, VPS72, WASHC4, WDFY2,
WDR20, WDR47, WDR70, WSB1, XKR6, XPR1, XRN2, XRRA1, XYLT1, ZBTB43, ZCCHC14, ZCCHC17, ZDHHC7, ZFAND3, ZFAND6, ZFC3H1, ZHX3, ZMYM2, ZNF280C, ZNF638, ZNF91, ZSWIM5, ZSWIM6

Down-regulated or lower (498):
TMED8, TRPS1, TLK1, BMP7, HACD3, FKBP4, RSL1D1, THOC2, TRRAP, TAPBP, KRT80, NFATC2, KCNK6, KMT2A, PTBP3, CCDC170, NVL, CCNI, KPNB1, IQANK1, MUSK, TBC1D5, TM7SF3, ELF2, DNMBP,
OPA3, GSE1, UBE2E2, MREG, MBD4, ZHX2, PRC1, AGPAT3, INO80, SPIDR, HNRNPUL1, NIPAL2, YWHAB, MAP4K3, HECW2, TUBA1B, NPDC1, TCF25, GPR107, EPHA4, ADAMTS19, SGCG, CAPNS1, NUCKS1, BRCA1,
MKI67, LRP1B, LRP10, GAS2L3, GATAD2B, MED12, CARM1, MPP2, EVL, ZMYND11, MYBL2, POLK, STAG2, PLXNA4, RACK1, GNAS, DIDO1, DLG5, MSH2, CERS4, CYRIB, EIF4B, UBTF, S100A10, APBB2,
NFIB, INO80D, ZMYND8, HMCN1, PRRC2C, CUX1, PIP4K2A, MYO5C, EMP2, GNA14, EPC2, SIDT1, ITGB4, ZDHHC20, FMN1, CSE1L, JARID2, TBC1D22A, AGR2, ZRANB3, ACTR2, SMARCC2, GULP1, NUMA1, SYT12,
ZFHX3, E2F3, CYB561, GREB1, SYNE2, MAPK3, SULF2, HSPB1, CHLSN, SHISA9, RPL21, ADGRG6, SAPCD2, GTF2IRD1, SETDB1, VKORC1L1, ST8SIA4, COBLL1, CTBP2, STRBP, CCND1, CSTPP1, IGFBP4, ZNF609, UTRN,
SBF2, CHD4, PCDH7, AGO2, ACTN1, ETF1, IWS1, CDK5RAP2, FAM120A, LRIF1, MZT2B, ABL1, MPHOSPH9, SUMF1, NSD1, ATP6V1G1, HMGB1, NUP214, SLC7A2, RABL6, AREG, CTSD, CENPF, SMC4, FANCC,
TRERF1, ESR1, DEK, CAPZB, DIP2B, TMEM205, MAP3K20, PTBP2, NPEPPS, GNGT1, PTK2, SVIL, SIPA1L1, PPP1CA, NCAM2, ZFP36L1, RTF2, TMEM64, ARPC4-TTLL3, PERP, YY1, DNAJC5, MLLT3, SCUBE2, TOP6BL,
ANK3, GNB1, GTF2I, ARID2, MYO1D, NME1, GUSB, COX8A, NAALADL2, KNL1, PLXDC2, BAZ1B, GPBP1, ARID1A, ARHGAP11B, NRG3, ABHD2, TBL1XR1, TBX2, SKA2, PMEPA1, PUM1, FANCA, HIVEP3, LARP1,
ANKRD11, TFDP2, PSMB5, TSC22D1, QSER1, ZFP36L2, LY6E, DOK7, SEMA3C, GABPB2, COL4A5, SACK1B, PFDN4, RAD51B, NRCAM, ATXN7, MTA3, PTPRA, DHCR7, SFXN2, PFN1, TOP2A, SCMH1, TPX2, SHANK2,
MED12L, BRCA2, SETD5, KIAA1671, NSMCE2, PLK2, CREBBP, MED13L, ATAD2, TFF1, KCNK1, RPS17, LRMDA, FAF1, CLOCK, PA2G4, PARD3, RBL1, JAK2, SRGAP1, RPL13A, CXXC5, GALC, EPS15, CELSR2,
KYNU, ATRX, CDV3, PDSS2, REST, ASH1L, QRICH1, RNF213, RPL29, PPP6R2, XPO1, MBD5, PBX3, PSMB7, SEPTIN9, GRHL2, CHD6, ARHGAP24, SYT1, PATJ, PDIA6, NR2F2, BCL2, ERH, DOCK1,
CDCA5, ANP32B, DST, PDS5A, KIF14, UBE4B, POU2F1, SENP6, PARD6B, MALRD1, TPT1, LPP, XRCC5, MAPK6, TENM3, PRKCSH, RBM47, SUPT16H, UNK, HCFC1, SMARCA4, CLASP1, EIF4G1, TTF2, HRNR,
ADCY1, RAB31, PPP2R5C, ANKRD13C, AOPEP, FDPS, PRLR, CDK6, COX6C, NOS1AP, RPL32, FANCI, NECAB1, TPR, NHP2, RPS11, ZNF217, ARID1B, LDLR, CDKAL1, ZMYM4, PLCB1, TPM4, WWC1, NUP205,
ACBD6, CACNG4, PRR11, TBL1X, NELFCD, RGS6, RSF1, TMPO, POLE2, ERBB4, PIK3R1, SDK1, DSPP, ARID5B, MZT2A, NRIP1, KDM2B, MUC1, SLCO3A1, BPTF, POLA1, SERPINA3, BCAS1, TBC1D9, ANLN,
CNKSR3, FBP1, RABEP1, THSD4, MYBL1, MUC16, ENOSF1, VPS13B, ESRP1, PPIB, HDGF, NCOR2, ASPM, CMSS1, BCAS3, CLIC1, KAT6B, NCAPD2, ECHDC2, ABCA12, DENND1A, JUP, IGSF3, TRIP12, LMNB1,
FBXL17, AP2M1, MLPH, TPD52L1, ZBTB7A, TRIP11, ITFG1, CALM2, NPAS3, RPL10A, CASK, H1-10, ATP9A, FCHSD2, AHNAK, MYOF, ADAR, SET, SLC38A1, ELAPOR1, LGALS3BP, CBX5, HIP1, SREBF2, TRIM56,
UBR5, FOXK2, NRDC, EEIG2, STARD10, DNM2, ATRNL1, DDX6, IGFBP5, APRT, TET2, CTCF, ADNP, RBL2, RPL8, NCOA2, TPI1, TMEM164, DLG1, EEF1A2, DARS1, DSCAM, TMPRSS4, MSI2, BRAF,
NSD2, STARD13, PTPRF, IGF1R, VAV2, RREB1, EIF2AK2, CHD8, TMCC1, NDUFAF6, TMEM150C, NFX1, REPS1, NCKAP5, PGR, HIPK2, BRIP1, THOC7, ATXN7L1, RPL30, UBC, HUWE1, SMIM44, CASP8AP2, SLC24A3,
TUBB, RTN4RL1, PLCB4, MTREX, ARMC9, IRS1, ENO1, FREM2, EXOC4, ZDHHC12, RPL4, GFRA1, TCF7L2, PLEC, DHTKD1, MDM2, R3HDM2, TMEM44, EPHA6, TUBD1, HS3ST3A1, TCF12, RMND1, STRN3, MBOAT7,
SCRN1, TANC2, CSDE1, RASGRP1, VAPB, AMZ1, CENPP, DOCK6, NRP1, SLC11A2, PACS1, INPP4B, MAML3, MTCL2, GPC6, RERG, LDLRAD4, SLC25A21, CANX, DHDDS, MAP3K1, CENPE, MACF1
